BRD-K69840642_HDAC6 inhibitor ISOX_A375_24.0_h_10.0_um
Homo sapiens, Harmonizome dataset LINCS L1000 CMAP Signatures of Differentially Expressed Genes for Small Molecules

Set type: small molecule perturbation
Association: gene-small molecule associations by differential expression of gene following small molecule perturbation
Measurement: gene expression by L1000 assay

Increased expression (201):
1060P11.3, AAMDC, ACKR3, ACLY, ACTG2, ADGRF5, ADH1B, AHCYL1, AHNAK2, AKR1B10, AKR1C1, AKR1C2, ALDOA, ALDOC, ALOX5, AREG, ARHGAP29, ARID5B, ASMTL, ATF3, ATP1A1, ATP1B1, ATP6V1D, ATP6V1E1, BCL6,
BLVRB, BNIP3, BTG1, BTG2, C14orf132, C5AR1, CAV1, CAV2, CCDC69, CCDC85B, CCL4, CCN1, CCN2, CCN5, CCNA1, CD24, CD55, CDKN1A, CEACAM6, CFD, CHI3L1, CITED2, CLIC5, CLPTM1, COL1A1,
CORO1A, CPA3, CRABP2, CREG1, CTSA, CYB5R1, CYFIP2, DHCR7, DNAJB1, DNAJB2, DPP4, DPT, DSTN, DUSP1, DUSP5, DYRK3, EFNB2, ENPP4, EPAS1, EPHX1, EZR, F11R, FADS3, FAM117A, G0S2,
G6PD, GADD45B, GBP2, GJA1, GLRX, GM2A, GNS, GPX3, GRN, GSTA4, HBEGF, HMOX1, HOOK2, HSPB8, IDI1, IER2, IFI30, IFI6, IFIT1, IFT27, IGFBP5, IL32, INSIG1, IPO13, IRS1,
ISG15, JAG1, JUNB, KCNK3, KLF10, LAMP2, LBH, LGALS3, LIPA, LPIN1, LTBP1, MAN1A1, MAN2B1, MAPRE2, MARCHF6, MAST3, MCOLN1, MGST3, MIR22HG, MMD, MMP1, MMP3, MSMO1, MVP, MXI1,
MYC, NAMPT, NCF2, NDRG1, NEAT1, NELFE, NEU1, NFIL3, NIT1, NME7, NPC1, NPRL2, NQO2, NR4A1, NR4A2, NR4A3, P4HA2, PAPSS2, PBXIP1, PCDH9, PCK1, PCMT1, PEG10, PFKFB3, PIK3C2B,
PLA2G2A, PLCB3, PMAIP1, POLD4, POLG2, POR, PSAP, PTN, PTPN1, RAB11FIP1, RBKS, RGS2, RRAD, RRAGD, RTN2, RUBCNL, S100A14, S100A8, SCGB1A1, SCNN1A, SEMA3A, SERPINI1, SFTPC, SHC1, SKAP2,
SKIC2, SLC7A7, SND1, SOD2, SPTSSA, SQSTM1, SSR3, STAR, SUSD4, THBD, THEMIS2, TM7SF2, TNNT1, TPD52L1, TPP1, TRAPPC6A, TSPAN5, TUBA4A, TUBB2A, TXNRD1, UCHL1, UCP2, VAT1, WIPI1, ZFP36,
ZNF331

Decreased expression (227):
ACTN1, ADAM12, ADI1, AK4, AKAP7, ALCAM, ALDH1A3, AMIGO2, ANK3, ANP32B, APOBEC3B, APOBEC3G, APOL1, ATF1, ATF5, AURKA, AURKB, BACE2, BCLAF1, BEX1, BIRC5, BUB1, CASD1, CASP3, CBFB,
CBR3, CBS, CCNA2, CCNB2, CCND1, CCNG1, CD302, CDC25A, CDH2, CDK1, CDK2AP1, CELF2, CENPA, CENPF, CENPN, CENPU, CEP170, CHEK1, CKAP2, CLIC2, CNDP2, COCH, COL4A1, COL4A2, COL9A3,
CST3, DCK, DCTD, DEK, DKK1, DLG5, DLGAP5, DNAJC9, DTL, DUT, ECT2, ENPP2, ERBB2, ERBB3, FBN1, FERMT1, FLT3, FOSL1, FOXM1, FSTL1, FXN, FXYD3, GAD1, GALNT12, GALNT7,
GINS2, GINS3, GNAQ, GRIA2, GSAP, GTSE1, HDGFL3, HLA-DPA1, HLA-DPB1, HLA-DRA, HMGA2, HMGB1, HMGB2, HMMR, HNMT, HNRNPA3, HNRNPH3, HOXA10, HOXB2, HOXB7, HOXC6, HSPA8, HSPH1, IDO1, IFITM1,
IFITM2, IFITM3, IGFBP7, IL27RA, IRAK1, ITGB5, JADE2, KANK1, KEAP1, KIF11, KIF14, KIF15, KIF18B, KIF20A, KIF23, KIF4A, KRT14, KRT17, KRT18, KRT5, LAMC1, LANCL2, LGR5, LMNB1, LPGAT1,
LRRC41, LSM6, MAFF, MANSC1, MARCKS, MCM10, MCM5, MECOM, MGST2, MIA, MICALL1, MOK, MSRA, MUC5B, NBN, NCAPH, NDC80, NETO2, NID1, NME4, NMI, NNT, NPDC1, NSMAF, OBSL1,
PBK, PCBD1, PCLAF, PDIA3, PHACTR2, PLAT, PLBD1, PLK1, PMF1, POLE2, PON2, PRC1, PRNP, PROM1, PRPS2, PSMB8, PXDN, RAD51, RAD51AP1, RARRES1, RBPMS, RCN1, RGS5, RPS27L, RRM2,
SCRN1, SEPHS1, SEPTIN11, SERPINA3, SERPINH1, SFRP1, SHCBP1, SLC19A1, SLC25A13, SLC39A4, SLC7A1, SMC2, SNX10, SORBS2, SORBS3, SPAG7, SPARC, SPC25, SPR, SPRY2, SRC, SRSF3, SRSF7, STAG2, STMN1,
SUMO3, SUV39H1, TCF4, TFAP2B, TFDP1, TGFB1I1, TIMELESS, TLCD3A, TLR4, TMF1, TNPO1, TOR1A, TP53, TPM1, TPX2, TRA2B, TRIM22, TUBB6, TYMS, UBE2C, UGDH, UGT2B28, VBP1, ZEB1, ZMYND11,
ZNF512B, ZWINT
